BRD-K95921201_-666_MCF7_6.0_h_10.0_um
Homo sapiens, Harmonizome dataset LINCS L1000 CMAP Signatures of Differentially Expressed Genes for Small Molecules

Set type: small molecule perturbation
Association: gene-small molecule associations by differential expression of gene following small molecule perturbation
Measurement: gene expression by L1000 assay

Increased expression (30):
- MSMO1 (methylsterol monooxygenase 1)
- COL14A1 (collagen type XIV alpha 1 chain)
- TSC22D3 (TSC22 domain family member 3)
- CCNG2 (cyclin G2)
- ACACB (acetyl-CoA carboxylase beta)
- PITX1 (paired like homeodomain 1)
- ACLY (ATP citrate lyase)
- SCD (stearoyl-CoA desaturase)
- CDKN1C (cyclin dependent kinase inhibitor 1C)
- BICC1 (BicC family RNA binding protein 1)
- SFRP1 (secreted frizzled related protein 1)
- CYP1B1 (cytochrome P450 family 1 subfamily B member 1)
- FADS2 (fatty acid desaturase 2)
- PNMA2 (PNMA family member 2)
- CFB (complement factor B)
- SHMT2 (serine hydroxymethyltransferase 2)
- KCTD12 (potassium channel tetramerization domain containing 12)
- KLF2 (KLF transcription factor 2)
- CAPN2 (calpain 2)
- CD24 (CD24 molecule)
- 1060P11.3
- TPBG (trophoblast glycoprotein)
- DHCR24 (24-dehydrocholesterol reductase)
- H1-10 (H1.10 linker histone)
- H2BC5 (H2B clustered histone 5)
- LPIN1 (lipin 1)
- FADS1 (fatty acid desaturase 1)
- FBN1 (fibrillin 1)
- TRIB3 (tribbles pseudokinase 3)
- PEG10 (paternally expressed 10)

Decreased expression (15):
A2M ARHGDIB BCHE C4BPA CKS2 COL4A5 CXCL9 GGH HPGD LYZ MMP9 PPP1R13B PSMD10 RBM3 RPS27L
